Set: CRCGN015_MCF10A.TP53.M_24H:B08
Species: Homo sapiens
Database: Harmonizome dataset Carcinogenome Chemical Perturbation Carcinogenicity Signatures
Description: (2s)-2-amino-4-(2-aminophenyl)-4-oxobutanoic acid 32.3 um perturbation at 24 h in MCF10A.TP53.M (Carcinogenome)
Set type: small molecule perturbation
Association: gene-small molecule perturbation associations by differential expression of gene following small molecule perturbation
Measurement: gene expression by L1000 assay

Increased expression (53):
- PLSCR1 (phospholipid scramblase 1)
- KLHL21 (kelch like family member 21)
- ABCF1 (ATP binding cassette subfamily F member 1)
- ALG8 (ALG8 alpha-1,3-glucosyltransferase)
- CLNS1A (chloride nucleotide-sensitive channel 1A)
- SH3BP5 (SH3 domain binding protein 5)
- AAMDC (adipogenesis associated Mth938 domain containing)
- USP7 (ubiquitin specific peptidase 7)
- RSF1 (remodeling and spacing factor 1)
- TCTA (T cell leukemia translocation altered)
- THAP12 (THAP domain containing 12)
- PACSIN3 (protein kinase C and casein kinase substrate in neurons 3)
- TIPARP (TCDD inducible poly(ADP-ribose) polymerase)
- GAB2 (GRB2 associated binding protein 2)
- NARS2 (asparaginyl-tRNA synthetase 2, mitochondrial)
- HSD17B11 (hydroxysteroid 17-beta dehydrogenase 11)
- PRPS2 (phosphoribosyl pyrophosphate synthetase 2)
- GNA11 (G protein subunit alpha 11)
- PKN1 (protein kinase N1)
- UBE2D1 (ubiquitin conjugating enzyme E2 D1)
- PRPF3 (pre-mRNA processing factor 3)
- THAP1 (THAP domain containing 1)
- PARN (poly(A)-specific ribonuclease)
- VCP (valosin containing protein)
- PDXDC1 (pyridoxal dependent decarboxylase domain containing 1)
- GAS6 (growth arrest specific 6)
- TLCD3A (TLC domain containing 3A)
- EMSY (EMSY transcriptional repressor, BRCA2 interacting)
- TMEM135 (transmembrane protein 135)
- SKA1 (spindle and kinetochore associated complex subunit 1)
- CARHSP1 (calcium regulated heat stable protein 1)
- MED17 (mediator complex subunit 17)
- RBM14-RBM4 (RBM14-RBM4 readthrough)
- TMEM186 (transmembrane protein 186)
- SLCO4C1 (solute carrier organic anion transporter family member 4C1)
- LSR (lipolysis stimulated lipoprotein receptor)
- PALM2AKAP2 (PALM2 and AKAP2 fusion)
- KRT16 (keratin 16)
- WDR18 (WD repeat domain 18)
- PRMT7 (protein arginine methyltransferase 7)
- TSC1 (TSC complex subunit 1)
- SP2 (Sp2 transcription factor)
- MAP3K8 (mitogen-activated protein kinase kinase kinase 8)
- UVRAG (UV radiation resistance associated)
- PPFIA1 (PPFI scaffold protein A1)
- GOLM1 (golgi membrane protein 1)
- OPA3 (outer mitochondrial membrane lipid metabolism regulator OPA3)
- VPS35L (VPS35 endosomal protein sorting factor like)
- MYO5A (myosin VA)
- NDC1 (NDC1 transmembrane nucleoporin)
- AGR2 (anterior gradient 2, protein disulphide isomerase family member)
- EIF2B3 (eukaryotic translation initiation factor 2B subunit gamma)
- TCEA2 (transcription elongation factor A2)

Decreased expression (75):
HAT1, ENOPH1, SCYL3, NPDC1, PSMB8, LDHD, CD58, GNAS, COTL1, LARP7, PRKRIP1, DUS4L, GPR19, DDX50, PTCD1, COG5, POP7, CKB, LAMTOR3, NDUFS1, DYNC1I2, EZH2, CCT8, PPA1, PMPCB,
PCCA, PRELID3B, KLRB1, COPS4, LSM8, DECR1, CTXND1, IL1RAPL2, PABPC1, SLC2A10, BUD31, IL1RAP, ATP1B2, SLC6A1, ETFA, AGPAT3, NAMPT, LAMB1, GPR171, SULT1E1, RAMP1, TMEM242, SLC18A1, ISOC2, QTMAN,
CYP46A1, GNL3, ATP5F1E, HSF2BP, ATP6V1F, MXD3, MOSPD3, IL2RB, PSMC2, TUT1, GRWD1, CCNB1IP1, COL9A3, DYNLT1, LRRN3, OMG, MEPE, POLR2J3, LILRA4, HMGN1, BCAP29, DYNC1I1, S100B, SV2A, PIK3C2B
